Gene set: STRAP
Organism: Homo sapiens
Source: Harmonizome dataset CM4AI KOLF21J CRISPRi Gene Perturbation Atlas
Set type: gene perturbation
Association: gene-gene perturbation associations by differential expression of gene A following perturbation of gene B
Measurement: gene expression by RNA-seq
serine/threonine kinase receptor associated protein.  (NCBI Entrez Gene Database, 11171)

Increased expression (259):
COX4I2, C8orf48, SLC25A41, CSTL1, SCNN1G, SLC30A2, KCNRG, TRPV6, SFTPD, ABCG5, GUCY2D, MS4A15, KRTAP21-1, EPPIN, SOX1, ASB15, ZNF503, CHRNG, SLC26A4, SLC26A1, ADGRE3, SERPINA11, ANKRD22, CYP2E1, GAL,
TMEM217, KCNE4, TMC2, C2orf78, CSNK2A3, OIT3, LVRN, STEAP4, TMEM132C, FGF3, RNASE6, IL23R, ACADL, ZAP70, SLC39A12, LGI1, ADAT3, C1GALT1C1L, SPINK13, SETSIP, MUC20, MUC22, NAA11, TBATA, B3GNT3,
BMP3, ANKRD30B, MEP1A, PNMA6F, ARX, KY, AVPR1A, GPR33, STMN4, FRG2C, FMO1, MLN, C1QTNF9B, PROZ, MYL10, NECTIN4, STYXL2, FAM240C, LY6S-AS1, CIMAP1B, OOSP4B, H4C15, C20orf204, TENT5D, LORICRIN,
TMEM271, TLCD3A, NIBAN3, SELL, GATA1, OR2A14, CACNA1S, CD79A, OR8D4, CHRD, OR1R1, TLE6, RHOXF2, KLHL31, SCRG1, SECTM1, GZMM, INSRR, UBE2QL1, SLC22A8, MOV10L1, GDF9, STARD6, SAMD15, TARM1,
OOSP1, VCX3A, C7orf57, PRR4, CYP26C1, IL40, CDH17, AQP8, KCNA6, CA5A, KRT222, CCL25, IBSP, UBXN10, PCDHGB2, ALAS2, CSDC2, CYTH4, SMIM22, NKX6-1, CAPSL, CYBB, ERVV-2, GFRAL, HHATL,
IL1B, PCDHGA1, C22orf42, IL1A, MAB21L2, TEKT1, OR51M1, ALDH3B1, PCDHA13, CLEC4E, HKDC1, GOLGA6A, CAMK2A, KAZALD1, SERPINA5, OR9A4, TH, KLHDC1, ESPNL, ZNF534, IL10RA, RNF224, CHAD, TRPM8, CD8B,
CACNA2D4, MGP, ARGFX, PADI4, ZPBP, MMP10, NKPD1, COL6A5, GALNT9, GPD1, DAND5, DDX4, TBC1D21, PLA2G2C, KCNA2, WDFY4, IER5L, NUP155, IQSEC1, PTP4A2, FBXW7, B3GAT3, HDLBP, TECPR1, HSPA12B,
SLC22A16, SARAF, RPL26L1, ALOX15B, H4C6, ITGAE, ATP10A, VPS37B, MAOB, TRIM54, CYB561, RBM12, AHRR, HDGF, FYRD1, ZFHX4, KCNIP4, MRPS26, SRSF5, PKDCC, OR3A2, RNF222, TCEA2, PGP, YBX1,
HCN4, PTMA, RSAD2, ZNF582, SPHK1, COL11A2, GPR12, EIF4G2, NAGPA, USP5, EZR, CNTFR, MEIOB, UPK1B, PPP6R1, FRZB, G0S2, VPREB3, KCNMB1, ZCRB1, RASGRP2, STK16, KIAA2013, HSPD1, MARCKS,
FLACC1, TAS2R30, RSL1D1, CTSS, FAM131C, RNF17, PCDHB12, BZW1, TIGAR, SART3, PTPRD, RENBP, UBE2I, LPGAT1, FLYWCH2, ZKSCAN7, NECAB1, FAM117A, EVL, MRPL45, PPEF1, TSPYL5, AXL, ABCC6, TRIM65,
TARDBP, CPSF4, MAPDA, FBXO45, ZNF775, SERF1B, TCAF1, PPM1G, ZNF71

Decreased expression (161):
NTRK1, SPDYE2B, POU5F1, NLRP7, PDE8A, LYL1, BLOC1S3, TEKT5, TEKT2, CHRNB2, LY6G5C, MTNR1A, OSTN, SLC37A2, MEP1B, PTMS, IGFBP7, DNAH12, OR14A16, SNRPN, LCP2, CXCR5, ZFP92, SP4, ZNF608,
PABPC1, C11orf42, IL16, CD1D, ADCY4, ZNF831, GOLGA8R, ZFP57, DNAAF19, TRHR, MSMP, BNIPL, CDH22, ACSBG2, STRAP, VCX, GRHL3, EEF1A1, PLK5, EFCC1, CLTRN, MAP2K6, SUGP2, DIPK1A, BNC2,
CADM2, EIF2AK3, PHF21B, H3-3A, BACH2, MAGI2, ADGRV1, IFIT1, SIPA1L1, CABYR, ARFGEF1, FIGNL2, NOS3, GLIS1, ZNF879, EGFLAM, GPC6, GALNT17, ASH1L, ARHGEF28, ZNF814, CKAP5, SH3BGRL3, RPL36, ARHGAP12,
KLHDC3, LRIG1, MYO7A, C3orf38, FAM168B, SLC16A2, TCL1B, STAC2, CTSC, ZNF770, GXYLT1, CKAP2, SRP19, CTNNA1, RPL23, TSG101, PROSER3, LEFTY1, EXPH5, RB1, VWA1, CCN2, ZFAT, IFITM1, NUP42,
C19orf53, GCKR, XRCC1, TMSB15C, ELK3, C21orf58, CALD1, PPM1K, CAPG, ACVR1C, TUBA1B, GAL3ST4, ATG14, ITSN2, PHGDH, CNOT2, ELAPOR2, NEDD1, VAT1, MTO1, EXOSC8, S100A11, CEP192, PTGES3L, PRR15,
ZNF678, KIAA1191, TSEN15, TOM1L1, LIMA1, BRF2, RAB30, ATP11A, ARK2C, SMC3, PTPN18, COL1A2, SFR1, DESI2, TBC1D9B, IK, ADARB2, CCND3, TTYH3, WDR88, ITPR2, BET1, EXD3, SPMIP2, SLC25A11,
ZNF14, RASA2, CDK2, MEF2A, FBXO48, LAMC1, RFFL, SNRPF, CKS1B, RNF220, RBPMS
